Organism: Rattus norvegicus
Source: Enrichr library DrugMatrix
Set type: genes differentially expressed in rat or human cells and tissues after a compound
Resource: https://ntp.niehs.nih.gov/drugmatrix/

Up-regulated or higher (292):
Bri3, Dnpep, Tcp1, Rpl39, Fkbp1a, Hand1, Col18a1, Tram1, C1qbp, Cox5a, Snrpel1, Kgd4, Thada, Rpl6, Myh9, Rpl10a, Gstm1, Tprg1l, Rheb, Sf3b2, Fth1, Slc31a2, Col5a1, Tmem50b, Ivns1abp,
Churc1, RGD1563521, Tubb4b, Psma1, Mrps23, Etnk1, Mrps12, Sptbn1, Cdc42, RGD1561181, Calm3, Nedd8, Bsg, Cert1, Cib1, Hmgn3, Snn, Wls, Golga7, Jade1, Usp5, Anxa1, Psmd6, Vdac2, Itpa,
Gpr21, Tmt1a, Nlgn2, Tmem256, Gstp1, Tns1, Atp1b1, Baz1b, C1qc, Chd4, Manba, Tmed2, Ppp2r1b, Swi5, Ptger3, Mpnd, Cebpd, Mdh2, Rps6, Zmynd8, Tmed9, Havcr1, Rhog, Ckap5, Tagln2,
Npm1, Cdk1, Ankrd13c, Sptlc1, Tob2, Taldo1, Prdx2, Stat3, Skap2, Ddx6, Dnajc9, Serpina3n, Pfdn1, Cops9, Nid2, Selenof, Osbpl9, Psmd3, Sostdc1, Mal2, Apoe, Pdia3, Rps20, Tmem176a, Parl,
Dsp, Lcn2, Akr1b1, Clcnka, Acta2, Adamts1, Tspan8, Cd63, C5h1orf210, Rere, P4hb, Txnip, Pfdn5, Col4a1, Nfe2l2, S100a4, Wfdc2, Cpne3, Cp, Psme2, Sdcbp, Hnrnpk, Mgp, Ldha, Lamp1,
Hmgb2, Micos10, Ostf1, Stt3b, Hspa8, Sparc, Lama1, Hk1, Ube2b, Nr2f2, Hao2, Plpp2, Hspe1, Slc34a2, Ldhal1, Pcolce, Ndufb10, Pole4, Rps19, Flna, Mmp11, Dab2ip, Septin4, Clu, Tagln,
Itm2c, Cyp4a8, Cul3, Ywhah, Dynll1, Rtl8a, Phb2, Pgk1, Prdx1, Rpl23, Hip1, Tuba1b, Tmlhe, Psma4, Calm2, Gpx8, Rnpep, Ssr2, S100a16, Shisa5, Ctss, Folr1, Aqp4, Ppp1cb, Col6a3,
Tjp1, Laptm4b, Tln1, Acyp1, Emc10, Tpm2, Ankmy2, Tarbp2, Maf, Mrpl28, Vps25, Med1, Trappc2, Msl2, Larp4b, Immt, Rps10, Myadm, Acsl4, Tpm4, Ccdc47, Tyrobp, Epcam, Rack1, Hoga1,
Spp1, Nedd4, Kctd1, Grem1, Kdelr1, Med25, Hnrnpa1, Rps11, Sft2d1, G0s2, Pnrc2, Tceal9, Ctsd, Hnrnpf, Ap2m1, Wbp2, Cox7a2l, Rab3ip, Trim28, Txn1, Tspan3, Atp2b1, Tmed7, Spon1, Gpx2,
Tubb5, Hmgn1, S100a13, Ankrd10, Polr2g, Kmt5c, Serbp1, Ctla2a, Tbca, Sec11a, Mrfap1, Coa5, Tspan12, Vps29, Rpl12, LOC685548, Ipo7, Alx1, Mat2b, Gclm, Atp5pb, Atp6ap2, Ccl6, Rab11a, Psme1,
Farsb, Ltbp4, Agrn, Tmem50a, Gnb1, Grpel1, Copa, Prc1, Bzw1, Sub1, Csrp1, Snw1, Tmed10, Capg, Plbd2, Akr1b15, Atp1b3, Fam98a, Mecom, Macroh2a1, Psmb10, Ctsh, Gpnmb, Dcn, Igfbp5,
Pnp, Fbln5, Psma6, Tnc, Map3k12, Cdkn2c, Anxa5, Itprid2, Rraga, Pabir1, Btbd1, Npc2, Gda, Hnrnpm, Isca2, Rarres2, Lgals3bp

Down-regulated or lower (308):
Dpp4 Tm9sf2 Echdc2 Retreg1 Cxxc5 Plekhb2 Wsb2 Cycs Plac8 Acadl Chst10 Uap1l1 Lamtor3 Cd74 Acsm2 Aadat Slc22a18 Tgoln2 Galnt11 Galm LOC103690178 Pgam1 Prxl2b Ezr Tff3
Uqcrh Gstt3 Bex3 Rnf130 Cxcl12 Egf Cpeb4 Ncbp1 Adi1 Vdac3 Slc22a2 Cisd3 Fmo3 Gpx3 Dpp7 Clta Cyp2e1 Pccb Ndufb7 Nme2 Timm8a1 Slc3a1 Coprs Hacl1 Id2
Pmpca Adh1c Defb1 Dao Osgin1 Dhtkd1 Prph Atp5mc2 Ndrg1 Pgcka1 Ndufs2 Gucy1b2 Selenbp1 Lamtor1 Sod1 Eva1b Ehhadh Bag3 Pdzd11 Slc22a12 Iah1 Lyplal1 Rtcb Dcxr Prelid1
LOC302085 Pck1 Auh Lypla1 Rida Rdh16 Hadh Igfbp3 Parp16 Mrpl41 Ethe1 Khk Nit2 Slc22a5 Fh Ndfip1 Sert1 Pts Bnip3l Cth Etfb Cops2 Psph Atp5f1a Casr
Slc27a2 Mrps35 Depp1 Atp5mf Degs1 Tpcn1 Gsta3 Gclc LOC690109 Ctsl Pyroxd2 Cnn3 Pah Park7 Acat1 Hmga2 Pacsin2 Lhpp Pcbp1 Slco1a8 Ccn2 Slc16a1 Clpx Vegfa Cops6
Mesd Pcca Xpo1 Gamt Rps15 Chpt1 Bach1 Fam91a1 Dgkg Glod5 Popdc2 Mpc1 Ren Crat Selenop Samm50 Sdhd Umod Pcyt1a Vps51 Ppp1ca Ugp2 Proc Fxyd2 Slc19a1
Rab29 Tsc22d1 Igsf11 Rps17 LOC494529 Ptcd3 Bckdhb Cisd1 Lrp2 Klk1b3 G6pc1 Msrb1 Dmgdh Cmbl Adhfe1 Ndufa3 Ephx2 Cox7b Gabarap Gbe1 Gatm Hibadh Mrpl15 Fmo1 RGD1565889
Ubl3 Ehd1 Ppp2cb Eif4g2 Acy1 Anpep Mrpl16 Fam20c Haao Shmt2 Atp6v1c1 Mbd3 Tmem150a PTHR1 Emc3 Slc7a7 Tpt1 Tbc1d14 Mtarc2 Lactb2 Slc39a8 Tollip Retsat Nit1 Mif
Abhd17c Nipsnap1 Rhcg Hnmt Rab5if Ldhb Pgrmc1 Pkig Bckdk Hexa Bkgd Chd1l Slc25a30 Pbld1 Dram2 Plau Sult1c2a Ptpn23 Cryz Fbp1 Hspa5 Thnsl2 Rin2 Esd Cuta
Snx6 Sdhb Gc Tacr1 Dusp7 Anp32a Plpbp Neurl2 Plekha1 Ggh Prodh2 Acaa1b Slco1a1 Rbp1 Apoo Dio1 Kmo Scoc Nudt4 Fahd2a Nnt Glb1 Mgst1 Cndp1 Dus1l
Acss2 Cotl1 Agxt2 Scrn2 Perp Acox1 L3hypdh Grhpr Atp6v1a Rbm8a Hsbp1 Tst Cltrn Palm2akap2 Espn Odc1 Bmal1 Cdo1 Amfr Acadm Kank1 Pxmp2 Zfp36l1 Ddc Tmem183a
Slc4a4 Rnf128 Ldhd Aspa Slc37a4 Slc25a45 Nrep Echs1 Cryab Eef1b2 Psat1 Acaa2 Calml4 Eci3 Cyb5a Cwc27 Pecr Fah Cpt1a Aldh6a1 Upb1 Atp5po Fbxw5 Atp5mc1 Calb1
Rpl32 Mpp1 Atp5f1c Ahcy Apcs Alad Scnm1 Akr1a1

Gene set: Nimesulide-162 mg/kg in Corn Oil-Rat-Kidney-5d
